Organism: Homo sapiens
Source: Harmonizome dataset CMAP Signatures of Differentially Expressed Genes for Small Molecules
Set type: small molecule perturbation
Association: gene-small molecule associations by differential expression of gene following small molecule perturbation
Measurement: gene expression by microarray

Increased expression (100):
- AAAS (aladin WD repeat nucleoporin)
- ALDH3B2 (aldehyde dehydrogenase 3 family member B2)
- ANKRD26 (ankyrin repeat domain 26)
- APBB2 (amyloid beta precursor protein binding family B member 2)
- ARAP3 (ArfGAP with RhoGAP domain, ankyrin repeat and PH domain 3)
- AVEN (apoptosis and caspase activation inhibitor)
- BCAT2 (branched chain amino acid transaminase 2)
- BICD1 (BICD cargo adaptor 1)
- CASP10 (caspase 10)
- CCND2 (cyclin D2)
- CDC25C (cell division cycle 25C)
- CLCN7 (Cl-/H+ antiporter 7)
- CLEC1A (C-type lectin domain family 1 member A)
- CPOX (coproporphyrinogen oxidase)
- CST6 (cystatin E/M)
- CTAGE9 (CTAGE family member 9)
- DAXX (death domain associated protein)
- DCAF15 (DDB1 and CUL4 associated factor 15)
- DENND3 (DENN domain containing 3)
- DGCR11 (DiGeorge syndrome critical region gene 11)
- DIO2 (iodothyronine deiodinase 2)
- ECE1 (endothelin converting enzyme 1)
- EFNB3 (ephrin B3)
- ENTPD3 (ectonucleoside triphosphate diphosphohydrolase 3)
- ERN2 (endoplasmic reticulum to nucleus signaling 2)
- FAM153A (family with sequence similarity 153 member A)
- FAM76A (family with sequence similarity 76 member A)
- FGFR1 (fibroblast growth factor receptor 1)
- FGL1 (fibrinogen like 1)
- FNBP1L (formin binding protein 1 like)
- FOSL1 (FOS like 1, AP-1 transcription factor subunit)
- FSCN3 (fascin actin-bundling protein 3)
- FUBP1 (far upstream element binding protein 1)
- GABBR2 (gamma-aminobutyric acid type B receptor subunit 2)
- GALNT14 (polypeptide N-acetylgalactosaminyltransferase 14)
- GAS7 (growth arrest specific 7)
- GNL3LP1 (G protein nucleolar 3 like pseudogene 1)
- GNRH2 (gonadotropin releasing hormone 2)
- GRHPR (glyoxylate and hydroxypyruvate reductase)
- GSTCD (glutathione S-transferase C-terminal domain containing)
- GTF2I (general transcription factor IIi)
- HDAC2 (histone deacetylase 2)
- HTR4 (5-hydroxytryptamine receptor 4)
- HUWE1 (HECT, UBA and WWE domain containing E3 ubiquitin protein ligase 1)
- IL12RB1 (interleukin 12 receptor subunit beta 1)
- IL2RA (interleukin 2 receptor subunit alpha)
- ITGB5 (integrin subunit beta 5)
- JOSD1 (Josephin domain containing 1)
- KIFC1 (kinesin family member C1)
- KLHL3 (kelch like family member 3)
- LMBR1L (limb development membrane protein 1 like)
- LPIN2 (lipin 2)
- LY86 (lymphocyte antigen 86)
- MACROH2A2 (macroH2A.2 histone)
- MED14 (mediator complex subunit 14)
- MED7 (mediator complex subunit 7)
- MRPS15 (mitochondrial ribosomal protein S15)
- MTMR3 (myotubularin related protein 3)
- MVB12B (multivesicular body subunit 12B)
- MYL10 (myosin light chain 10)
- MYO7B (myosin VIIB)
- NCKIPSD (NCK interacting protein with SH3 domain)
- NEDD8 (NEDD8 ubiquitin like modifier)
- NELL2 (neural EGFL like 2)
- NPAT (nuclear protein, coactivator of histone transcription)
- NREP (neuronal regeneration related protein)
- NRGN (neurogranin)
- OCA2 (OCA2 melanosomal transmembrane protein)
- ORC5 (origin recognition complex subunit 5)
- PCM1 (pericentriolar material 1)
- PDCD2 (programmed cell death 2)
- PHC1 (polyhomeotic homolog 1)
- PLA2G10 (phospholipase A2 group X)
- PLA2G12A (phospholipase A2 group XIIA)
- PMS2P2 (PMS1 homolog 2, mismatch repair system component pseudogene 2)
- PRKG2 (protein kinase cGMP-dependent 2)
- PRPF31 (pre-mRNA processing factor 31)
- PTPRT (protein tyrosine phosphatase receptor type T)
- PVR (PVR cell adhesion molecule)
- PWP2 (PWP2 small subunit processome component)
- RBM5 (RNA binding motif protein 5)
- RPLP2 (ribosomal protein lateral stalk subunit P2)
- RUNDC3A (RUN domain containing 3A)
- SHFL (shiftless antiviral inhibitor of ribosomal frameshifting)
- SLC11A1 (solute carrier family 11 member 1)
- SLC17A3 (solute carrier family 17 member 3)
- SLC5A2 (solute carrier family 5 member 2)
- SLC6A3 (solute carrier family 6 member 3)
- SRPK2 (SRSF protein kinase 2)
- TBXT (T-box transcription factor T)
- TFAP4 (transcription factor AP-4)
- TMEM87A (transmembrane protein 87A)
- TMPRSS6 (transmembrane serine protease 6)
- TRIO (trio Rho guanine nucleotide exchange factor)
- TSPAN3 (tetraspanin 3)
- TTI1 (TELO2 interacting protein 1)
- UBE3A (ubiquitin protein ligase E3A)
- UBL3 (ubiquitin like 3)
- USH1C (USH1 protein network component harmonin)
- WHR1 (winged helix repair factor 1)

Decreased expression (99):
TNFSF13, CPTP, ZNHIT2, CD82, PECR, NCKAP1L, PPP2R1A, ELMO3, CA9, SAMHD1, HMGA2, PLA2G15, POU5F1B, LINC00339, MUL1, PSG5, AP4M1, MTARC1, IGKV1D-13, STAG3, C9orf40, CTC1, SERTAD3, MCHR1, ONECUT2,
CTSG, XRCC3, LOXL1, PCDHB6, SLC39A4, GTF2H3, ZFP36, WNT3, PRAME, ZBED1, SIL1, WNT2, PRDM14, CHRNB1, UEVLD, CGA, CCDC71, POGLUT1, MTERF1, PTPN7, NXPH4, CLPB, CTRB2, TNFSF4, PAIP2B,
PFKFB1, PVRIG, CDK18, JMJD4, MAP3K14, CYSLTR2, SPAG4, LENEP, TMEM35A, DLK2, KREMEN2, DECR2, LRRC20, NUDT2, IL4R, ZNRF4, CD177, IL36RN, S100A1, CYP27A1, PACSIN2, PLGRKT, PCSK7, LOC100286895, PLXNB3,
SERPINH1, EVPL, PIK3C2B, CLPS, LGMN, TMED1, PADI1, PRRG2, SUZ12P1, CNGB3, NAV2, IRF8, MTERF4, ATXN2, MFSD12, DGKD, GLMN, TCEA2, SYNGR4, INPP5E, GDAP1L1, PARP8, HOXC5, SH3BP1

Gene list: tetraethylenepentamine-406
